Silenced gene: TMEM229A
Species: Homo sapiens
Database: CM4AI KOLF21J CRISPRi Gene Perturbation Atlas, Harmonizome

Up-regulated genes (240):
GTF2A1, SYTL4, OR14A2, CPLX1, R3HDML, SPDEF, AGR3, DNAJC2, HADHA, NCLN, OLAH, CSNK2A3, ZBTB11, OR6B1, NUTM2B, DEFB1, FAM168B, ENTHD1, ORM1, PHOSPHO1, ACE2, CCDC170, SYCP2, COPZ2, ATOH1,
OR4D9, IRX1, P2RY10, AMHR2, ZNF615, PRKACB, TP53BP2, CHST1, IL5, LGALS2, CHTF8, SLC3A2, ALX4, A1CF, SSX3, FOSB, PARP3, HMG20B, RABEPK, XCL2, CDSN, CLCN1, WFDC5, BHMT2, IZUMO1,
SHOX2, BEND5, CHRNB2, EPHA5, ZW10, EPHA6, IP6K3, THYN1, OSER1, TUBA3D, C5orf46, SCG2, ELAVL2, SLC9C2, GPR150, OXER1, KIF5C, OSR2, IDH3A, PAIP2, SPATS1, MTNR1B, NAPSA, ERAP2, ALG10B,
LRRC8E, PGBDF, NIM1K, NME7, OTOP3, DAO, CACNA1B, DGAT2, CIBAR2, OIT3, KLK12, PRR15L, ZMYM6, C7orf33, TNFRSF13B, NUTM2D, WFDC6, MRPL43, C12orf57, SLC2A2, HSPB9, GRAPL, GJA3, NAT2, DLX1,
ZDHHC17, PCK1, THEM6, SDSL, HNRNPDL, UTP14A, NR1D2, LRRC55, AOC3, PRSS21, HPF1, RAD21L1, MAGEA4, PPA1, PAICS, KIAA2012, GDPD4, AGO1, MINAR2, TPTE, ABCB11, MAGEA10, EMX2, CPED1, ZDHHC14,
MTARC1, VWA5B2, CD19, TFAP2A, JSRP1, ZIC4, PLA2G4E, COXFA4L3, FCER2, CHRDL2, SLX9, HCRTR2, SGCA, ACTR5, C13orf46, TENT4A, ZBTB39, KRTAP5-11, KRT86, LRRC24, SPAG4, PTX3, HJV, KCNV1, OVCH1,
CRYGC, KLHL41, GP1BB, GATA6, TEX19, MSANTD1, PAGE2B, IGFL3, H4C12, GOLGA8H, STYXL2, AP3M1, GPATCH1, UBA6, ZFP92, ADRA2B, ABCG4, DRD4, NBPF1, APOF, SLC35F5, UTS2, H2BK1, TOMM20L, BTNL2,
TBC1D26, SLC25A40, MRPS5, FRMPD1, SNTN, PDCD1, SERPINA5, PHF24, TMEM240, FAM184A, RIPK2, PPP1R14D, POLR1B, TMPRSS13, RHOF, HSD17B2, MOG, KDM6A, LITAF, OLIG1, RNASE6, ARHGAP36, SCARA5, CXCL14, KRTAP13-4,
TNFSF4, LST1, COXFA4L2, CD86, HAO1, DCAF4L1, FBXO48, MAST1, ZFP36L2, POLD1, DKKL1, GREP1, EFHC1, MAGEB1, MFAP5, RAB13, AGK, EIF2B2, MS4A6E, FAM237A, GJA9, LAMP3, CST7, ITPKA, HIRA,
CRX, AKR1B15, NIBAN3, FABP4, TCHH, PHOX2A, RGS19, TAF9B, MAMSTR, CXCL16, RBM46, TECRL, FRK, C5AR2, ALDOB
